# MYB KD HUMAN GSE49286 CREEDSID GENE 1837 UP

Organism: Homo sapiens
Source: ChEA3 benchmark signatures
Content: genes that go up after a single transcription factor is knocked out, knocked down or overexpressed (GEO study)

Genes (247):
ACAT2, ACIN1, ACLY, ADGRL1, AEN, ALDOC, APLN, ARG2, ASB9, ASF1B, ATAD2, AURKB, B3GALT6, BARD1, BCAR1, BCHE, BHLHE40, BRCA1, BRICD5, CAD, CAMKV, CCNO, CD320, CDC25A, CDC45,
CDC7, CDCA5, CDK2, CDT1, CENPM, CENPV, CERS1, CHAF1B, CHCHD10, CHCHD3, CHEK1, CHERP, CHST10, CHTF18, CLUH, CNNM1, CPLX1, CSE1L, CTDNEP1, CYCS, CYP51A1, DDIAS, DDIT4, DDN, DDX21,
DENND4B, DHCR24, DHCR7, DPYSL2, E2F2, EBP, EFTUD2, ELOF1, ELOVL6, ENDOD1, FADS1, FAM111A, FAM133CP, FAM217B, FAR1, FASN, FDFT1, FDPS, FEN1, FGFRL1, FIGNL1, FJX1, FOXM1, GALNT18, GCAT,
GEMIN4, GINS2, GINS3, GLA, GLB1L2, GMPS, GOT2, GRIA2, GSS, H2BC12, HBQ1, HLTF, HMGCR, HMGCS1, HMGXB3, HNRNPAB, HOXB13, IDH1, IDI1, IDUA, INHBB, INSIG1, IPO13, IPO4, ITPR1,
KCNN2, KNTC1, LAGE3, LDLR, LIG1, LMNB2, LONP1, LRPPRC, LSS, MAT2A, MCM10, MCM2, MCM3, MCM4, MCM5, MCM6, MIB2, MLEC, MRPL49, MRPS2, MSMO1, MT1X, MTAP, MTARC1, MTHFD1,
MVK, MYT1, NCAPD2, NCAPD3, NCS1, NDUFV1, NEMP1, NFIX, NME4, NOP16, NPC1, NPM3, NR2C2AP, NREP, NSDHL, NT5DC2, NUP188, NUP205, NUP210, NUP93, OCRL, OGDHL, OLMALINC, PAFAH1B3, PDXP,
PELP1, PGD, PHGDH, PIGS, PLA1A, PLCG1, PLEKHH1, PLK4, PLXNB3, POGLUT3, POLA2, POLD1, POR, PPAT, PPM1H, PPP2R1A, PPP6R3, PRKCH, PRPS1, PTDSS1, PUM2, RAB11FIP4, RAB29, RABEP1, RABL6,
RAD54L, RDH10, RELL2, RFC4, RMI2, RNF145, RNF44, RRS1, SAFB, SCAMP5, SCARB1, SCD, SELENOI, SEPTIN3, SEZ6, SH2B3, SIGMAR1, SLC20A1, SLC25A1, SLC25A19, SLC25A23, SLC29A2, SLC35A4, SLC35B2, SLC35F2,
SLC50A1, SLC6A8, SND1, SNHG14, SNORA23, SNORA26, SNORA3A, SPOCK2, SQLE, SREBF1, SRP68, SRPRA, STC2, STX1A, SUPT16H, SUPT6H, SURF4, SYP, TACC3, TCF3, TEX10, TFRC, THEM6, TIMELESS, TINF2,
TK1, TKT, TLCD1, TMEFF2, TMEM120A, TRAP1, TRIM48, TRIM49C, TRIM51, TRIP13, TUBA3D, TUBA4A, TUBB, TUBB2B, TYMS, UAP1L1, UBE2T, UHRF1, USP39, XRCC3, YBX1, ZNF608
